# 6hr cimetidine

Organism: Rattus norvegicus
Source: Enrichr library TG GATES 2020
Set type: genes differentially expressed in rat or human cells and tissues after a compound
Resource: https://toxico.nibiohn.go.jp/english/

Genes (46):
Acsm5, Alas1, Asns, Cars1, Ccng2, Cib2, Csgalnact1, Ctps2, Cyp1a1, Cyp1a2, Cyp4a8, Cyp7a1, Edc3, Gar1, Gtpbp4, Hamp, Ier2, Ifrd1, Klf12, Klhl42, Lancl1, Nop58, Nsun4, Nupr1, Pbsn,
Pdzrn3, Pik3r1, Pla2g2a, Polg2, Ppan, Ppat, Prdm10, Rpp38, Slc1a4, Slc35c2, Slc4a1, Slc7a1, Srxn1, Thoc5, Thumpd1, Topbp1, Trmt61a, Tsku, Txnrd1, Ubash3a, Wfdc21
